Organism: Homo sapiens
Source: Harmonizome dataset CMAP Signatures of Differentially Expressed Genes for Small Molecules
Set type: small molecule perturbation
Association: gene-small molecule associations by differential expression of gene following small molecule perturbation
Measurement: gene expression by microarray

Increased expression (99):
ACSBG1, ADAM12, ADAM22, ADORA1, AKT3, APBA2, APC, ARC, ARHGAP33, ARHGEF38, ATP2A1, C1QB, CA9, CALB2, CAMK2B, CD3D, CD8A, CDHR2, CHN2, CHST3, COL3A1, COL7A1, CPQ, CRKL, DDR1-DT,
DGAT1, ELL, EPN1, F5, GAD2, GLS, GPR153, GUCY2D, H3C11, HEXA-AS1, HHAT, HHLA1, HNMT, IGKC, INSL4, KCNB1, KCTD17, KLHL20, KREMEN2, KRT38, KRT83, LAMA4, LGALS8, LOXL3, LTBP2,
LUZP4, MEG3, MTOR, MXD1, NDRG2, NDUFAF5, NEAT1, NEK1, NHERF2, NOX1, NPR3, NR4A1, OMD, OPRL1, PCK1, PDE4C, PDE9A, PEG10, PILRA, PLXNA2, PRDM1, PRKCQ, PTPRCAP, PVT1, RAD54L2,
RAPGEF5, RNF125, RPS3A, RUNX1, S100A9, SBNO2, SECTM1, SPAM1, SPN, SPOCK2, SPTB, SPTBN5, SSX3, STMN3, STXBP6, SYT11, SYT13, TGFA, TIMP3, TLN1, TMEM212, WHRN, ZAP70, ZC3H7B

Decreased expression (98):
- SERPINA5 (serpin family A member 5)
- BEX4 (brain expressed X-linked 4)
- ARHGDIB (Rho GDP dissociation inhibitor beta)
- GPX2 (glutathione peroxidase 2)
- FRS2 (fibroblast growth factor receptor substrate 2)
- SGPP1 (sphingosine-1-phosphate phosphatase 1)
- HIRA (histone cell cycle regulator)
- IFT140 (intraflagellar transport 140)
- UNC119 (unc-119 lipid binding chaperone)
- C19orf73 (chromosome 19 open reading frame 73)
- ADPRM (ADP-ribose/CDP-alcohol diphosphatase, manganese dependent)
- GMEB1 (glucocorticoid modulatory element binding protein 1)
- CABYR (calcium binding tyrosine phosphorylation regulated)
- TICAM1 (TIR domain containing adaptor molecule 1)
- KCNMB4 (potassium calcium-activated channel subfamily M regulatory beta subunit 4)
- USP20 (ubiquitin specific peptidase 20)
- CLCF1 (cardiotrophin like cytokine factor 1)
- RLN1 (relaxin 1)
- TSPAN1 (tetraspanin 1)
- H1-3 (H1.3 linker histone, cluster member)
- SCAI (suppressor of cancer cell invasion)
- TFF2 (trefoil factor 2)
- WDR4 (WDR4 tRNA N7-guanosine methyltransferase non-catalytic subunit)
- AFAP1 (actin filament associated protein 1)
- GTF3C5 (general transcription factor IIIC subunit 5)
- ENTPD5 (ectonucleoside triphosphate diphosphohydrolase 5)
- FLT4 (fms related receptor tyrosine kinase 4)
- THBS3 (thrombospondin 3)
- SEMA4A (semaphorin 4A)
- PCDHA6 (protocadherin alpha 6)
- PCDHB13 (protocadherin beta 13)
- KBTBD4 (kelch repeat and BTB domain containing 4)
- LSM14B (LSM family member 14B)
- ZNF571 (zinc finger protein 571)
- FAM169A (family with sequence similarity 169 member A)
- ADGRG2 (adhesion G protein-coupled receptor G2)
- BAG4 (BAG cochaperone 4)
- ACSL4 (acyl-CoA synthetase long chain family member 4)
- GID4 (GID complex subunit 4 homolog)
- IRAK4 (interleukin 1 receptor associated kinase 4)
- EHMT1 (euchromatic histone lysine methyltransferase 1)
- CENPO (centromere protein O)
- CLCN5 (Cl-/H+ antiporter 5)
- EGFL7 (EGF like domain multiple 7)
- ARHGEF1 (Rho guanine nucleotide exchange factor 1)
- POLL (DNA polymerase lambda)
- TRAPPC6A (trafficking protein particle complex subunit 6A)
- GNG4 (G protein subunit gamma 4)
- SCN1B (sodium voltage-gated channel beta subunit 1)
- MVP (major vault protein)
- MAGEB2 (MAGE family member B2)
- CLDND1 (claudin domain containing 1)
- ZNF573 (zinc finger protein 573)
- ADCY6 (adenylate cyclase 6)
- MCOLN3 (mucolipin TRP cation channel 3)
- SIGLEC15 (sialic acid binding Ig like lectin 15)
- UBQLN4 (ubiquilin 4)
- PCDHB3 (protocadherin beta 3)
- CD83 (CD83 molecule)
- BRIP1 (BRCA1 interacting DNA helicase 1)
- HP1BP3 (heterochromatin protein 1 binding protein 3)
- MACO1 (macoilin 1)
- SMUG1 (single-strand-selective monofunctional uracil-DNA glycosylase 1)
- B3GNT2 (UDP-GlcNAc:betaGal beta-1,3-N-acetylglucosaminyltransferase 2)
- CA5BP1 (carbonic anhydrase 5B pseudogene 1)
- FGF23 (fibroblast growth factor 23)
- PDP1 (pyruvate dehydrogenase phosphatase catalytic subunit 1)
- ASPHD1 (aspartate beta-hydroxylase domain containing 1)
- MVD (mevalonate diphosphate decarboxylase)
- ZNF862 (zinc finger protein 862)
- ZNF668 (zinc finger protein 668)
- ZNF227 (zinc finger protein 227)
- LIN7B (lin-7 cell polarity scaffold B)
- FERMT1 (FERM domain containing kindlin 1)
- ZNF365 (zinc finger protein 365)
- ABHD17B (abhydrolase domain containing 17B, depalmitoylase)
- BAHD1 (bromo adjacent homology domain containing 1)
- NOCT (nocturnin)
- MCC (MCC regulator of Wnt signaling pathway)
- ARID3B (AT-rich interaction domain 3B)
- ASAP1-IT1 (ASAP1 intronic transcript 1)
- FOXI1 (forkhead box I1)
- LYPD1 (LY6/PLAUR domain containing 1)
- TPRA1 (transmembrane protein adipocyte associated 1)
- TUT1 (terminal uridylyl transferase 1, U6 snRNA-specific)
- ZBTB6 (zinc finger and BTB domain containing 6)
- CYP26A1 (cytochrome P450 family 26 subfamily A member 1)
- NFKBIL1 (NFKB inhibitor like 1)
- EMSY (EMSY transcriptional repressor, BRCA2 interacting)
- TMUB2 (transmembrane and ubiquitin like domain containing 2)
- SP1 (Sp1 transcription factor)
- OLFML2A (olfactomedin like 2A)
- SUV39H2 (SUV39H2 histone lysine methyltransferase)
- OSMR (oncostatin M receptor)
- ERO1A (endoplasmic reticulum oxidoreductase 1 alpha)
- SOAT1 (sterol O-acyltransferase 1)
- F8 (coagulation factor VIII)
- CEMIP2 (cell migration inducing hyaluronidase 2)

Set: riluzole-2295
